CPC002 HA1E 24H-trichostatin a-10.0
Homo sapiens, Enrichr library LINCS L1000 Chem Pert

Set type: genes differentially expressed after treatment with a drug or compound
Resource: https://clue.io/

Up-regulated or higher (156):
PRPF18 LDLRAP1 PRNP CPNE3 FBXO24 TGFBR2 IFT122 NFIB PRG4 ELP4 KCNF1 CASP1 IMPG1 CYP2R1 LIMK2 DAG1 HTR3A KAT7 HMGXB4 TCP11L1 ALMS1 APOE SYNRG INO80B DCUN1D4
STUM KDM6A MEAK7 TAF9B NPM1 IGHM GRK6 KCNQ2 AOX1 HACL2 ZNF586 IPO7 BRD3OS FRS2 ITGA2B OSBPL7 APBB2 CLOCK CFH ITGB4 TGFB2 NR0B1 COPS7B ASB4 TGOLN2
WSB2 ITPK1 TAF4 RAB3GAP2 APLP1 ATP6V0A2 KHDRBS3 NRXN2 CAPG GAL LIMCH1 ACOT11 FERMT2 CD163 HMGA2 IKZF1 ACOT9 CDKN2A MEIS3P1 APLNR TMEM97 NRG1 NBR1 ZNF362 MARS1
HUNK LSM14A INPP5B LAP3 WASHC3 DR1 BEST2 CMPK1 HSPH1 CDK13 APOA1 FRMPD1 NPHS2 SOS2 TBC1D1 EPS8L1 NPM3 IL16 SPIDR PSEN2 ENDOU NPHS1 ZNF821 WNT7A FKBP3
PROS1 CA4 GHR DST COL18A1 APEH CD68 RPA1 C1QA DYNC1LI2 CCNA1 CRH CACNB2 TCP10L3 HTR5A HAB1 IGSF3 HDAC6 PRPF4 WSB1 ITGBL1 NPRL3 REEP4 RPAIN ITGA8
DTNB HUS1 BLTP1 RASA1 DNTTIP2 APMAP EDA2R PLPBP GOLGB1 NR0B2 PTMA XK VCAM1 FAM182B NUDT21 AHCYL2 NPEPL1 CCND2 DDX27 TF ABCA1 LARP1 ACTL7A AAK1 EHD2
TDRD3 RREB1 BCL6 ITSN2 KDR RETREG2

Down-regulated or lower (176):
CDK12 EPRS1 STAT5B CSPG5 GMIP RITA1 EYA2 TANC2 CALML4 NUP133 DCK CTNND1 HHEX ARID5B SHB GET1 RRP12 PIGB BCR POP4 ACSBG1 CROCC MAPKAPK2 RAP1GAP CAND2
ASAH1 DUSP4 BRD4 COL19A1 HSD17B11 ERLIN1 C1orf159 RECK ERBIN ABCB6 GGA1 EFHD1 CNOT7 CLDN7 PTGER4 CISD1 CPSF1 DSCR4 KHDC4 CHD8 COL11A1 MTDH CAV1 CTDP1 ARL4D
CREB1 DICER1 CYB561D2 CEP135 AP1M2 EHMT1 C2 CD7 TMCO1 ARL3 CDK5RAP3 HCG4 CHD7 DRAM1 AGAP2 FOXF1 FTSJ1 GJA5 EIF3M ADCY2 CD207 ACTR5 AASDHPPT CLEC4M BLCAP
RBM12B RAC2 BIN1 NOSIP HHLA1 MRPS16 FDFT1 BHMT DNAH17 PTGS1 TCERG1 CADM4 TOP2A PSMC6 BMP4 ADCY3 CDHR1 PPWD1 HROB SNHG32 CYB5B IL1A BABAM2 EPB41L2 CDC14A
CD52 HAX1 EIF5A CCNF DENR CPS1 KNG1 GAPDH GTF2H5 CDV3 PIK3C2B BCLAF1 ADAM18 CEP83 BORA DNAJC4 CD28 DAXX PVRIG ARMC9 ARF1 GHITM ARHGAP33 CLEC7A ACVR1
DPYD C6orf62 UBE2J1 SH3BP5 LYRM1 CHRNA4 COA1 COL8A1 CCZ1 CAP2 ACSL5 AQP1 KNL1 PTPN1 DOK4 HBB ARHGAP25 CCKAR DIDO1 AIMP2 MYL9 AICDA OXCT1 ANAPC5 KIFBP
SLC25A46 CTDSP1 HLA-DMA CLXN AFM ABCF2 ZNF395 AP3D1 E2F4 CSNK1G1 GH1 TALDO1 BICD2 DNPH1 CCL5 DHRS2 VPS72 RFX5 EIF4A1 ATP6V0E1 CAPRIN1 DNAJC22 ASGR1 DEPDC5 COL16A1
CREBZF
